Set: BRD-K06062006
Species: Homo sapiens
Database: Harmonizome dataset LINCS L1000 CMAP Chemical Perturbation Consensus Signatures
Set type: small molecule perturbation
Association: gene-small molecule associations by differential expression of gene following small molecule perturbation
Measurement: gene expression by L1000 assay

Increased expression (38):
RPS4Y1, MEF2C, NRGN, GCNT2, POLR1C, SV2B, ELF5, TCTA, WDR7, OCA2, AXIN1, LZTS1, TLR8, APOLD1, SLC27A3, SUZ12, STX1A, SSTR2, PDE2A, HPCAL1, ARHGEF9, DNASE1, CCR1, PPL, TIPRL,
MED8, POLR3D, CARD9, RPL3, GGCT, SRPK3, PRODH, CHM, ETV1, PBRM1, MYT1L, TMEM11, FES

Decreased expression (36):
- XIC (X chromosome inactivation center)
- SPR (sepiapterin reductase)
- SPRED2 (sprouty related EVH1 domain containing 2)
- MASP1 (MBL associated serine protease 1)
- BMP8A (bone morphogenetic protein 8a)
- FAM90A1 (family with sequence similarity 90 member A1)
- ALCAM (activated leukocyte cell adhesion molecule)
- BTK (Bruton tyrosine kinase)
- TCFL5 (transcription factor like 5)
- RAB4A (RAB4A, member RAS oncogene family)
- AMFR (autocrine motility factor receptor)
- ATG16L1 (autophagy related 16 like 1)
- OR2H1 (olfactory receptor family 2 subfamily H member 1)
- TPBG (trophoblast glycoprotein)
- ASTN2 (astrotactin 2)
- SEC31B (SEC31 homolog B, COPII component)
- SLC35E2B (solute carrier family 35 member E2B)
- LBH (LBH regulator of Wnt signaling pathway)
- GRM6 (glutamate metabotropic receptor 6)
- LMAN1L (lectin, mannose binding 1 like)
- ETF1 (eukaryotic translation termination factor 1)
- CPA3 (carboxypeptidase A3)
- RGS13 (regulator of G protein signaling 13)
- SUPT16H (SPT16 homolog, facilitates chromatin remodeling subunit)
- RAG2 (recombination activating 2)
- SLC25A38 (solute carrier family 25 member 38)
- EIF5 (eukaryotic translation initiation factor 5)
- EFR3B (EFR3 homolog B)
- WDR55 (WD repeat domain 55)
- HGD (homogentisate 1,2-dioxygenase)
- SLC4A4 (solute carrier family 4 member 4)
- PNKP (polynucleotide kinase 3'-phosphatase)
- TSGA10 (testis specific 10)
- RAB40A (RAB40A, member RAS oncogene family)
- LOC100130331 (POTE ankyrin domain family, member F pseudogene)
- EXTL2 (exostosin like glycosyltransferase 2)
